# Penfluridol_COLO 205

Organism: Homo sapiens
Source: Harmonizome dataset Tahoe Therapeutics Tahoe 100M Perturbation Atlas
Set type: drug perturbation
Association: gene-drug perturbation associations by differential expression of gene following drug perturbation
Measurement: gene expression by RNA-seq

Penfluridol perturbation in COLO 205 cell line (Tahoe Therapeutics)

Increased expression (100):
HSP90B1, P4HA1, MGAT5, SCD, RNF149, RUNX1, BTBD9, GBE1, PTEN, MBNL2, SREBF2, FNDC3B, PCCA, HSPA5, DIAPH3, NDRG1, PTPRJ, RNF43, MBOAT2, UBR2, ZNRF3, ATP2C2, PTBP3, B4GALT5, ESYT2,
SBF2, MCTP2, SORBS1, FHIP1A, ZMYM2, NEBL, HIVEP3, USP3, UBAC2, DENND4C, RNF145, PDIA3, LUC7L3, ARHGAP32, PDK3, NPEPPS, TSC22D2, KMT2C, PDE8A, TOP2A, AOPEP, ENO1, ARRDC3, GRAMD2B, STARD4,
OGA, XPO1, PUM2, STK39, ZDHHC20, SKIC3, CD46, ZMYND8, EHF, PACSIN2, CALR, PRELID2, FUT8, NCOR1, BHLHE40, MKI67, PTGR1, MATR3, ACSL3, YEATS2, FDFT1, CLTC, SREK1, ARGLU1, PDIA4,
RAPGEF1, RREB1, BNIP3L, HELZ, MYH9, FANCI, PHC3, TNRC6A, DDX17, NRIP1, SFXN1, HIF1A, HNRNPA1, NAMPT, GOLGA4, HYOU1, GSK3B, CLMN, SEC24D, TRIM2, INSIG1, PALS1, NEDD9, PPARGC1A, TENT2

Decreased expression (100):
- INTS6 (integrator complex subunit 6)
- ANXA2 (annexin A2)
- VCL (vinculin)
- LMO7 (LIM domain 7)
- EGR1 (early growth response 1)
- EPSTI1 (epithelial stromal interaction 1)
- TPT1 (tumor protein, translationally-controlled 1)
- RNF213 (ring finger protein 213)
- PHF3 (PHD finger protein 3)
- CYP3A5 (cytochrome P450 family 3 subfamily A member 5)
- N4BP2L2 (NEDD4 binding protein 2 like 2)
- EZR (ezrin)
- HCN1 (hyperpolarization activated cyclic nucleotide gated potassium channel 1)
- RIGI (RNA sensor RIG-I)
- PLSCR2 (phospholipid scramblase 2)
- SP100 (SP100 nuclear body protein)
- PLSCR1 (phospholipid scramblase 1)
- MX1 (MX dynamin like GTPase 1)
- ZSWIM6 (zinc finger SWIM-type containing 6)
- RAB7A (RAB7A, member RAS oncogene family)
- DNAJC15 (DnaJ heat shock protein family (Hsp40) member C15)
- C6orf132 (chromosome 6 open reading frame 132)
- MAP7 (microtubule associated protein 7)
- ERN1 (endoplasmic reticulum to nucleus signaling 1)
- STAT1 (signal transducer and activator of transcription 1)
- AREG (amphiregulin)
- LYZ (lysozyme)
- POU2F2 (POU class 2 homeobox 2)
- IFIT3 (interferon induced protein with tetratricopeptide repeats 3)
- MYO1E (myosin IE)
- TM4SF19 (transmembrane 4 L six family member 19)
- CTNNA1 (catenin alpha 1)
- AKAP13 (A-kinase anchoring protein 13)
- TM4SF1 (transmembrane 4 L six family member 1)
- MCL1 (MCL1 apoptosis regulator, BCL2 family member)
- EXT1 (exostosin glycosyltransferase 1)
- RSAD2 (radical S-adenosyl methionine domain containing 2)
- MCTP1 (multiple C2 and transmembrane domain containing 1)
- NFAT5 (nuclear factor of activated T cells 5)
- ARIH1 (ariadne RBR E3 ubiquitin protein ligase 1)
- GOLGB1 (golgin B1)
- MX2 (MX dynamin like GTPase 2)
- STS (steroid sulfatase)
- TMC5 (transmembrane channel like 5)
- IFI6 (interferon alpha inducible protein 6)
- STAT3 (signal transducer and activator of transcription 3)
- VMP1 (vacuole membrane protein 1)
- ANKRD10 (ankyrin repeat domain 10)
- TNS4 (tensin 4)
- TUFT1 (tuftelin 1)
- PKM (pyruvate kinase M1/2)
- PERP (p53 apoptosis effector related to PMP22)
- SMAD3 (SMAD family member 3)
- XAF1 (XIAP associated factor 1)
- PARP14 (poly(ADP-ribose) polymerase family member 14)
- TJP1 (tight junction protein 1)
- MCU (mitochondrial calcium uniporter)
- PMP22 (peripheral myelin protein 22)
- UBAP2 (ubiquitin associated protein 2)
- MUC20 (mucin 20, cell surface associated)
- SQSTM1 (sequestosome 1)
- SHB (SH2 domain containing adaptor protein B)
- GAPDH (glyceraldehyde-3-phosphate dehydrogenase)
- HM13 (histocompatibility minor 13)
- SYNE2 (spectrin repeat containing nuclear envelope protein 2)
- IGFBP3 (insulin like growth factor binding protein 3)
- POF1B (POF1B actin binding protein)
- GULP1 (GULP PTB domain containing engulfment adaptor 1)
- DNAJC3 (DnaJ heat shock protein family (Hsp40) member C3)
- BAIAP2L1 (BAR/IMD domain containing adaptor protein 2 like 1)
- RABGAP1L (RAB GTPase activating protein 1 like)
- EIF2AK2 (eukaryotic translation initiation factor 2 alpha kinase 2)
- EFNB2 (ephrin B2)
- TSHZ2 (teashirt zinc finger homeobox 2)
- EPS8 (EGFR pathway substrate 8, signaling adaptor)
- LAMA4 (laminin subunit alpha 4)
- SDC4 (syndecan 4)
- TNFRSF21 (TNF receptor superfamily member 21)
- ACTG1 (actin gamma 1)
- DDX60 (DExD/H-box helicase 60)
- BLZF1 (basic leucine zipper nuclear factor 1)
- HSPH1 (heat shock protein family H (Hsp110) member 1)
- SIPA1L2 (signal induced proliferation associated 1 like 2)
- NUP98 (nucleoporin 98 and 96 precursor)
- DDX60L (DExD/H-box 60 like)
- SLC12A2 (solute carrier family 12 member 2)
- IRS2 (insulin receptor substrate 2)
- LRRC8A (leucine rich repeat containing 8 VRAC subunit A)
- CATSPERB (catsper channel auxiliary subunit beta)
- MAP3K5 (mitogen-activated protein kinase kinase kinase 5)
- ITGA2 (integrin subunit alpha 2)
- LRCH1 (leucine rich repeats and calponin homology domain containing 1)
- USP53 (ubiquitin specific peptidase 53)
- TSC22D1 (TSC22 domain family member 1)
- ELOF1 (elongation factor 1)
- HLA-B (major histocompatibility complex, class I, B)
- CHST11 (carbohydrate sulfotransferase 11)
- NABP1 (nucleic acid binding protein 1)
- ZC3HAV1 (zinc finger CCCH-type containing, antiviral 1)
- RABGEF1 (RAB guanine nucleotide exchange factor 1)
